Organism: Homo sapiens
Source: Harmonizome dataset Tahoe Therapeutics Tahoe 100M Perturbation Atlas
Set type: drug perturbation
Association: gene-drug perturbation associations by differential expression of gene following drug perturbation
Measurement: gene expression by RNA-seq

Increased expression (100):
AKAP12, ERRFI1, ENO1, IGFBP1, ITGA2, DSPP, SVIL, SAMD4A, SERPINA3, MT2A, PLCB1, GBE1, ASPH, PLOD2, ATXN1, SPTBN1, HSP90B1, DCBLD2, EXT1, LDHA, TIMP1, FAM107B, RPS12, ITGB1, HSP90AB1,
FRMD5, EHBP1, HIVEP2, PDLIM5, PEG3, TPT1, CCL20, MACF1, RPL37A, AGAP1, MYH9, TMSB10, RPS8, KYNU, P4HA1, FOXP1, SDC4, LPP, RPL23, GRB10, TF, RPS24, PGK1, RPL11, KDM3A,
SLC2A3, CANX, KIAA1217, UBC, ZBTB20, ABTB2, NPM1, MAGI2, SLC41A2, NDRG1, DST, SPATS2L, RAD51B, GMDS, RERE, GAPDH, MAML2, B2M, RPS27A, NAP1L1, HSPA5, GCLC, ACSL5, GK, PLIN2,
TPM4, MBNL2, JAK1, SOD2, ERN1, BNIP3, ERO1A, FMNL2, FN1, TCIM, IRF2BP2, PLXDC2, CTNNA1, CTSB, MCL1, RPS6, APLP2, AHNAK, PTPRN2, IMMP2L, RPL7, ATP1B1, RPS18, TBC1D8, FLNB

Decreased expression (100):
- IGF2 (insulin like growth factor 2)
- SERPINE1 (serpin family E member 1)
- SERPINA1 (serpin family A member 1)
- C3 (complement C3)
- EML4 (EMAP like 4)
- PTPRM (protein tyrosine phosphatase receptor type M)
- EGR1 (early growth response 1)
- VPS54 (VPS54 subunit of GARP complex)
- RBM25 (RNA binding motif protein 25)
- NKD1 (NKD inhibitor of Wnt signaling pathway 1)
- DLC1 (DLC1 Rho GTPase activating protein)
- FBF1 (Fas binding factor 1)
- A2M (alpha-2-macroglobulin)
- LYZ (lysozyme)
- GPAM (glycerol-3-phosphate acyltransferase, mitochondrial)
- COBLL1 (cordon-bleu WH2 repeat protein like 1)
- CCNL1 (cyclin L1)
- BMPR2 (bone morphogenetic protein receptor type 2)
- FTH1 (ferritin heavy chain 1)
- POLR2A (RNA polymerase II subunit A)
- SLC38A2 (solute carrier family 38 member 2)
- UBE2D2 (ubiquitin conjugating enzyme E2 D2)
- EEF2 (eukaryotic translation elongation factor 2)
- PTCHD4 (patched domain containing 4)
- SRRM1 (serine and arginine repetitive matrix 1)
- GNAS (GNAS complex locus)
- CFB (complement factor B)
- CAMK2N1 (calcium/calmodulin dependent protein kinase II inhibitor 1)
- MBNL3 (muscleblind like splicing regulator 3)
- FNBP4 (formin binding protein 4)
- VEGFA (vascular endothelial growth factor A)
- RBPJ (recombination signal binding protein for immunoglobulin kappa J region)
- CYB5R3 (cytochrome b5 reductase 3)
- PTBP3 (polypyrimidine tract binding protein 3)
- GDF15 (growth differentiation factor 15)
- CHD6 (chromodomain helicase DNA binding protein 6)
- NRIP1 (nuclear receptor interacting protein 1)
- PRRC2B (proline rich coiled-coil 2B)
- SLC6A14 (solute carrier family 6 member 14)
- ID2 (inhibitor of DNA binding 2)
- ACSS3 (acyl-CoA synthetase short chain family member 3)
- SCN9A (sodium voltage-gated channel alpha subunit 9)
- WTAP (WT1 associated protein)
- WDR43 (WD repeat domain 43)
- ATP1A4 (ATPase Na+/K+ transporting subunit alpha 4)
- MAP4K4 (mitogen-activated protein kinase kinase kinase kinase 4)
- APOH (apolipoprotein H)
- LPGAT1 (lysophosphatidylglycerol acyltransferase 1)
- PACS1 (phosphofurin acidic cluster sorting protein 1)
- POU2F1 (POU class 2 homeobox 1)
- SYNJ2 (synaptojanin 2)
- ATP13A3 (ATPase 13A3)
- TMEM51 (transmembrane protein 51)
- PSME4 (proteasome activator subunit 4)
- FCHSD2 (FCH and double SH3 domains 2)
- CDC7 (cell division cycle 7)
- CENPF (centromere protein F)
- ABCA5 (ATP binding cassette subfamily A member 5)
- MAP3K2 (mitogen-activated protein kinase kinase kinase 2)
- RPS6KA3 (ribosomal protein S6 kinase A3)
- ZFP36 (ZFP36 zinc finger CCCH-type)
- RNF145 (ring finger protein 145)
- PDS5B (PDS5 cohesin associated factor B)
- ABCA1 (ATP binding cassette subfamily A member 1)
- DHFR (dihydrofolate reductase)
- ACOX3 (acyl-CoA oxidase 3, pristanoyl)
- ZNF207 (zinc finger protein 207)
- EPS8 (EGFR pathway substrate 8, signaling adaptor)
- SMAD7 (SMAD family member 7)
- PPARG (peroxisome proliferator activated receptor gamma)
- PTBP2 (polypyrimidine tract binding protein 2)
- PCBP2 (poly(rC) binding protein 2)
- CAPZA1 (capping actin protein of muscle Z-line subunit alpha 1)
- PTPN12 (protein tyrosine phosphatase non-receptor type 12)
- RNF11 (ring finger protein 11)
- CDH2 (cadherin 2)
- USP3 (ubiquitin specific peptidase 3)
- LDLRAD4 (low density lipoprotein receptor class A domain containing 4)
- MATN3 (matrilin 3)
- LRP5 (LDL receptor related protein 5)
- LUC7L2 (LUC7 like 2, pre-mRNA splicing factor)
- PELI1 (pellino E3 ubiquitin protein ligase 1)
- WDFY3 (WD repeat and FYVE domain containing 3)
- TRAPPC10 (trafficking protein particle complex subunit 10)
- RNF38 (ring finger protein 38)
- HIPK2 (homeodomain interacting protein kinase 2)
- ZDHHC20 (zDHHC palmitoyltransferase 20)
- MTUS1 (microtubule associated scaffold protein 1)
- AUH (AU RNA binding methylglutaconyl-CoA hydratase)
- LATS2 (large tumor suppressor kinase 2)
- YY1 (YY1 transcription factor)
- BRWD1 (bromodomain and WD repeat domain containing 1)
- WNK2 (WNK lysine deficient protein kinase 2)
- RBMS1 (RNA binding motif single stranded interacting protein 1)
- ORM1 (orosomucoid 1)
- RAPGEF5 (Rap guanine nucleotide exchange factor 5)
- LARP4 (La ribonucleoprotein 4)
- SESTD1 (SEC14 and spectrin domain containing 1)
- FARP1 (FERM, ARH/RhoGEF and pleckstrin domain protein 1)
- LCOR (ligand dependent nuclear receptor corepressor)

Set: PH-797804_HepG2/C3A
PH-797804 perturbation in HepG2/C3A cell line (Tahoe Therapeutics)
